Organism: Homo sapiens
Source: Harmonizome dataset LINCS L1000 CMAP Signatures of Differentially Expressed Genes for Small Molecules
Set type: small molecule perturbation
Association: gene-small molecule associations by differential expression of gene following small molecule perturbation
Measurement: gene expression by L1000 assay

Increased expression (28):
- ENOPH1 (enolase-phosphatase 1)
- CD36 (CD36 molecule (CD36 blood group))
- ENDOD1 (endonuclease domain containing 1)
- SNAI2 (snail family transcriptional repressor 2)
- CPE (carboxypeptidase E)
- SLC2A1 (solute carrier family 2 member 1)
- SOX9 (SRY-box transcription factor 9)
- PLK2 (polo like kinase 2)
- CTSZ (cathepsin Z)
- RGS2 (regulator of G protein signaling 2)
- FOLR1 (folate receptor alpha)
- SCD5 (stearoyl-CoA desaturase 5)
- BLNK (B cell linker)
- COL1A1 (collagen type I alpha 1 chain)
- GRWD1 (glutamate rich WD repeat containing 1)
- BGN (biglycan)
- ROBO1 (roundabout guidance receptor 1)
- RRP12 (ribosomal RNA processing 12 homolog)
- DEPTOR (DEP domain containing MTOR interacting protein)
- TFAP2A (transcription factor AP-2 alpha)
- COXFA4L2 (cytochrome c oxidase hypoxia associated subunit FA4L2)
- BHLHE41 (basic helix-loop-helix family member e41)
- CXCL8 (C-X-C motif chemokine ligand 8)
- CA2 (carbonic anhydrase 2)
- 1060P11.3
- MPPED2 (metallophosphoesterase domain containing 2)
- S100A10 (S100 calcium binding protein A10)
- MAFB (MAF bZIP transcription factor B)

Decreased expression (39):
- CERS6 (ceramide synthase 6)
- RGL1 (ral guanine nucleotide dissociation stimulator like 1)
- MATN2 (matrilin 2)
- B4GALT5 (beta-1,4-galactosyltransferase 5)
- RPIA (ribose 5-phosphate isomerase A)
- ARPP19 (cAMP regulated phosphoprotein 19)
- NIBAN1 (niban apoptosis regulator 1)
- STX1A (syntaxin 1A)
- CDKN1C (cyclin dependent kinase inhibitor 1C)
- PSD3 (pleckstrin and Sec7 domain containing 3)
- ITFG1 (integrin alpha FG-GAP repeat containing 1)
- ZBTB18 (zinc finger and BTB domain containing 18)
- HOXC6 (homeobox C6)
- TGFBR3 (transforming growth factor beta receptor 3)
- UGDH (UDP-glucose 6-dehydrogenase)
- NUP85 (nucleoporin 85)
- INSIG1 (insulin induced gene 1)
- PRUNE2 (prune homolog 2 with BCH domain)
- ZBTB16 (zinc finger and BTB domain containing 16)
- IL6ST (interleukin 6 cytokine family signal transducer)
- CYP2B7P (cytochrome P450 family 2 subfamily B member 7, pseudogene)
- TNFRSF10B (TNF receptor superfamily member 10b)
- ENPP4 (ectonucleotide pyrophosphatase/phosphodiesterase 4)
- FPGS (folylpolyglutamate synthase)
- MAOA (monoamine oxidase A)
- SIAH2 (siah E3 ubiquitin protein ligase 2)
- CLU (clusterin)
- CFI (complement factor I)
- NEBL (nebulette)
- MAN1A1 (mannosidase alpha class 1A member 1)
- ANG (angiogenin)
- APMAP (adipocyte plasma membrane associated protein)
- RNF167 (ring finger protein 167)
- RNASE4 (ribonuclease A family member 4)
- GLS (glutaminase)
- PTPRC (protein tyrosine phosphatase receptor type C)
- PPP2CB (protein phosphatase 2 catalytic subunit beta)
- CYP1B1 (cytochrome P450 family 1 subfamily B member 1)
- FADS1 (fatty acid desaturase 1)

Gene set: BRD-A11007541_B4313_HA1E_6.0_h_10.0_um
